CPC010 MCF7 24H-nnc 26-9100-10.0
Homo sapiens, Enrichr library LINCS L1000 Chem Pert

Set type: genes differentially expressed after treatment with a drug or compound
Resource: https://clue.io/

Up-regulated or higher (34):
- SNCA (synuclein alpha)
- DSG2 (desmoglein 2)
- NVL (nuclear VCP like)
- RASA1 (RAS p21 protein activator 1)
- ASS1 (argininosuccinate synthase 1)
- NR3C1 (nuclear receptor subfamily 3 group C member 1)
- ERLIN1 (ER lipid raft associated 1)
- CEP85 (centrosomal protein 85)
- CDHR1 (cadherin related family member 1)
- EP400 (E1A binding protein p400)
- BHLHE40 (basic helix-loop-helix family member e40)
- GM2A (ganglioside GM2 activator)
- ASRGL1 (asparaginase and isoaspartyl peptidase 1)
- DLEC1 (DLEC1 cilia and flagella associated protein)
- RMC1 (regulator of MON1-CCZ1)
- ATXN7L1 (ataxin 7 like 1)
- ADCK2 (aarF domain containing kinase 2)
- ANK1 (ankyrin 1)
- GUCY1B1 (guanylate cyclase 1 soluble subunit beta 1)
- ADH5 (alcohol dehydrogenase 5 (class III), chi polypeptide)
- GUCY1B2 (guanylate cyclase 1 soluble subunit beta 2 (pseudogene))
- BATF (basic leucine zipper ATF-like transcription factor)
- GNA11 (G protein subunit alpha 11)
- NAXD (NAD(P)HX dehydratase)
- ARMC9 (armadillo repeat containing 9)
- EDA (ectodysplasin A)
- NFIB (nuclear factor I B)
- C2CD5 (C2 calcium dependent domain containing 5)
- MLX (MAX dimerization protein MLX)
- TMCO1 (transmembrane and coiled-coil domains 1)
- STK10 (serine/threonine kinase 10)
- CMAS (cytidine monophosphate N-acetylneuraminic acid synthetase)
- EDNRB (endothelin receptor type B)
- ITGAE (integrin subunit alpha E)

Down-regulated or lower (34):
- LHCGR (luteinizing hormone/choriogonadotropin receptor)
- KAT7 (lysine acetyltransferase 7)
- RNASEH2A (ribonuclease H2 subunit A)
- SLC3A2 (solute carrier family 3 member 2)
- SLC38A7 (solute carrier family 38 member 7)
- RFX1 (regulatory factor X1)
- GAS7 (growth arrest specific 7)
- BEX4 (brain expressed X-linked 4)
- TIMM17B (translocase of inner mitochondrial membrane 17B)
- PATJ (PATJ crumbs cell polarity complex component)
- PGGT1B (protein geranylgeranyltransferase type I subunit beta)
- MBTPS1 (membrane bound transcription factor peptidase, site 1)
- GPX7 (glutathione peroxidase 7)
- KCND3 (potassium voltage-gated channel subfamily D member 3)
- TRAM2 (translocation associated membrane protein 2)
- GABRG2 (gamma-aminobutyric acid type A receptor subunit gamma2)
- FOLH1 (folate hydrolase 1)
- ITCH (itchy E3 ubiquitin protein ligase)
- BCL10 (BCL10 immune signaling adaptor)
- SLC22A1 (solute carrier family 22 member 1)
- MTCL1 (microtubule crosslinking factor 1)
- PODXL (podocalyxin like)
- TCF3 (transcription factor 3)
- ANKRD12 (ankyrin repeat domain 12)
- PRY (PTPN13 like Y-linked)
- PPP1R14B (protein phosphatase 1 regulatory inhibitor subunit 14B)
- NQO2 (N-ribosyldihydronicotinamide:quinone dehydrogenase 2)
- ARHGDIB (Rho GDP dissociation inhibitor beta)
- BCKDK (branched chain keto acid dehydrogenase kinase)
- IDS (iduronate 2-sulfatase)
- STAT5B (signal transducer and activator of transcription 5B)
- ANGPT2 (angiopoietin 2)
- KHDRBS3 (KH RNA binding domain containing, signal transduction associated 3)
- SLC30A10 (solute carrier family 30 member 10)
